CPC016 HT29 6H-BRD-K80348542-10.0
Homo sapiens, Enrichr library LINCS L1000 Chem Pert

Set type: genes differentially expressed after treatment with a drug or compound
Resource: https://clue.io/

Up-regulated or higher (161):
PRR7, NFIB, HAVCR1, FHL1, CARMIL1, CAPN10, DGCR11, DLEC1, KIF5C, GARRE1, CCND2, AMDHD2, B9D2, PRCP, TAF1A, DCTD, COPZ2, HOMER2, FAM149B1, XPNPEP2, CA4, OXA1L, UTP14A, ANKRD10, ARHGEF3,
LAP3, HFE, PPP1R17, ZNF83, CACNG5, CYLD, FCGBP, NR1H2, LINC00472, RAD50, CLDN7, ZNF91, GPC1, TLCD3A, CUX1, GLRA3, DKK3, PPP4C, EN1, ODR4, GIN1, CD44, ALDH1L1, G0S2, ATP1A1,
RHOV, CACNG4, ELAC2, ART1, CYP3A7, EDEM3, AGGF1, REG1CP, CDK12, SYK, CCL25, FOXF1, ELF5, ARHGAP35, ZNF821, CDK1, CYP4A11, GLP2R, HOPX, FZD8, CHD8, CALU, NOS3, CHI3L1, CENPF,
DYRK2, TCF3, BAP1, ADAMTS7, ACTN1, FOXC2, ATAD3A, DTNA, AURKA, ATP11A, GPR107, FDFT1, CGGBP1, ADORA1, FGF6, SLC35A1, HCFC2, GULP1, GNRHR, OXSR1, HDC, APOO, EIF1AX, KLHL21, ITGB1,
FLAD1, ATP6V0E2, ARID5B, RNF167, CREB1, BCLAF1, ANGPTL2, OGFOD3, ITGB3BP, HNF4G, COLQ, BECN1, JPT2, HEG1, PSMA2, AQP1, CDK11A, FBXO28, DR1, DNAAF2, PWP1, DSTN, FGF5, ATP2C1, FGA,
EHD2, HEMK1, POLR1C, CCDC59, HGD, CA14, PPP6C, DGKA, CSTF2T, C11orf71, C1orf54, ACTL8, CYSLTR2, EI24, ATP6V1C1, ATP2B1, OGFRL1, GP5, TCERG1, GABRA4, CSNK2A1, APOE, ATPAF2, ATP2B4, CDK13,
CEP131, FRY, CRHR2, HDAC6, HADH, NABP1, RASA1, ANXA4, BAHCC1, RAC2, COQ8A

Down-regulated or lower (96):
CYP2R1, CLEC1B, CWH43, FHL1, ALDOA, COG7, NALF2, RFX5, MIIP, HLTF, LOC1720, CRYBB1, DNAJB1, GTF3A, CASP1, EML3, EPS8L2, NTRK2, EGFR, ITCH, VCAN, REEP4, PLEKHM1, GRID2, GPAA1,
NEU2, SEC22B, SMNDC1, ACOT7, DKC1, ARMH3, ALDOB, CLIC1, COX7C, IDUA, INF2, GYG2, PTK2, ACTL7A, CRISP3, APOOL, CACFD1, BIRC3, CADM4, DCAF6, NGRN, C11orf58, CENPC, AQP4, AHNAK,
SBSPON, LHFPL6, DBR1, EPOR, SINHCAF, BRD3OS, ESR1, APOL5, COIL, ASB8, STAT5B, AJAP1, APOA1, BBS4, HTR2C, ASGR1, HUS1, CLTCL1, CASK, CYP2E1, ERAL1, FAM135A, ING1, IL6, TSPAN3,
GNPAT, MACF1, TUBB6, SPRED2, FLT1, GTF2IRD1, HNRNPH2, DNAJC1, TMEM74B, DVL1, CNTNAP1, APC2, BCKDHB, CTSE, DOCK6, TP53AIP1, CALR, ERG, KANSL1L, DDX47, ELP5
